Gene set: Pim447 T-All Pdx Splenocytes GSE145165 1
Species: Homo sapiens
Database: Enrichr library RNAseq Automatic GEO Signatures Human
Study: GSE145165
Set type: genes differentially expressed between conditions of a GEO RNA-seq study

Up-regulated or higher (250):
RPL9, SPINK9, BKGD, RPL37, FMC1, COG5, RPS24, SLC44A1, UBE2B, ANKRD44, TTI2, OXNAD1, RPLP1, RP11-632K20.7, TFB1M, RPS21, IL24, RWDD1, TRAT1, EIF3M, TNFSF8, CAMLG, SUPT3H, MTRNR2L1, ZNF251,
NOA1, RGPD3, EIF4A2, RPL36AL, IMMP1L, HDAC4, INPP4B, RPL11, STN1, RPS8, RPL39L, TPT1, RPL12, NCALD, KLRB1, CABP4, C12orf76, YPEL5, MND1, RPS5, SERINC5, RPS20, PEX2, RPL24, PQBP1,
TARS3, RPL14, COX4I1, MT-ND1, RPL38, CCR10, RPS10, IL7R, FAM3A, RP11-551L14.4, RPL17-C18orf32, ZNF200, NAP1L1, NMRK1, CLEC2B, IFT81, MXD4, BBIP1, RPL39, PTDSS1, SNRPD2, PFDN5, DPH5, MTATP6P1, CCDC7,
NDUFB5, RPS18, CTC-539A10.7, RPS15, ZBED11, EIF3D, MT-ND4, ST20, POLR1D, VAMP5, KPNA5, RPL17, ZNHIT3, CNIH1, AMIGO2, RBIS, KRTCAP2, WDR74, RPL32, LCMT2, RP11-234A1.1, RPL18A, ARID1B, SNHG32, B2M,
SMDT1, TMEM101, MTRNR2L12, EVI2A, MCMDC2, COMMD6, TBC1D8B, OST4, HINT1, USP33, EIF3E, RPL34, ZC3H6, RPS27, TMEM18, RPL22, KLLN, UQCRB, RNF150, MT-CYB, TMEM59, RPL35A, DISP2, CAPRIN2, PIGF,
ATP5PO, BROX, RPS11, RPL32P29, RPS6, RPS15A, IGBP1, RP11-437B10.1, MME, GALNT2, RNF149, MT-ATP8, POC1B, RPS3A, PCDHGA6, COX7B, MT-CO2, COA5, CD37, CARINH, MT-ND3, C1orf50, DYM, RPL35, ATOSA,
MSH3, MTRNR2L11, EEF1B2, ACSBG1, HLA-E, GABPB1, SLC29A4, BTF3, RICTOR, RPL32P3, NPIPA8, SMIM19, TNFSF13B, HLA-DQA1, TOMM20, CACNA1A, COA1, MTRNR2L10, RPS27A, FAU, NDFIP2, COXFA4, RPL9P8, CCNDBP1, MT-CO3,
RP1-34B20.21, ANKRD36C, LPAR6, RPL5, RPS25, SCLY, NPHP1, RPS29, SLC30A5, BNIP1, RGS10, PCYT1B, H4C3, CCSER2, MTRNR2L6, RPL29, PFDN4, RPL41, RPL31, EVI2B, PGAM1P5, ZMAT3, LRRC75A, PMPCB, SPAG16,
RPL21, MAN1A2, RPL26, H2AC6, PLCG2, AK9, RPL13A, SCIMP, RGPD1, AC245100.1, NIBAN3, FLT3LG, COX7A2L, EIF3C, RPL13, ZNF277, STK17A, RP11-206L10.8, NPIPB5, ANXA2R, RSL24D1, RPS23, UXS1, RPS19, RPS14,
NACA, GSTO1, MT-CO1, RPS7, TRAF3IP2, RPSA, CREBRF, UTRN, CGRRF1, MRPL45, RAB33B, SMAP1, RAB12, CNIH4, ABRACL, LINS1, MT-ATP6, CD44, RPL15, LEPROTL1, CCNB1IP1, CD52, RPL36, RP11-691N7.6, C12orf57

Down-regulated or lower (250):
AARS1, AC017081.1, AC017081.3, ACAT2, ACTN1, ACTR2, AHCYL1, AKT2, ALG8, ANP32E, AP1B1, ARF3, ARFGAP3, ARPC2, ASCC3, ATAD2, BCAT1, BCLAF1, BLM, C19orf47, CAD, CALM1, CALR, CANX, CAP1,
CBX5, CCT5, CCT6A, CDC6, CDCA2, CDK4, CEBPZ, CEP55, CETN2, CHAF1A, CHLSN, CIB1, CIMIP2A, CIRBP, CLIC2, CLSPN, CMSS1, CTPS1, CYFIP2, CYRIB, DAZAP1, DBI, DDA1, DDX21, DHFR,
DKC1, DNAJB11, DTL, DYNC1LI1, DYNLL2, EFTUD2, EHD1, EIF3A, EIF3CL, EIF4A1, EIF4G1, EIF5AL1, EIF5B, ELOVL6, EME1, EPRS1, FABP5, FADS1, FARSB, FDFT1, FUBP1, FUS, G3BP1, GADD45GIP1, GARS1,
GATC, GBP1, GINS2, GNAI2, GPATCH4, GPS2, GRAP2, GSPT1, GTPBP6, HCCS, HDLBP, HELLS, HIRIP3, HMGB1, HMGB1P5, HMGCS1, HNRNPA2B1, HNRNPAB, HNRNPD, HNRNPDL, HNRNPR, HNRNPUL2, HSP90AA1, HSP90AB1, HSP90B1,
HSPA5, HSPD1, HSPH1, IDH2, IDH3A, IL32, JPT1, JPT2, KARS1, KHSRP, KMO, KPNB1, LDHA, LGALS8, LMNB1, LSMEM2, LSS, LYAR, MCM10, MCM3, MCM5, MCM7, MLEC, MMAB, MMACHC,
MPHOSPH6, MRPL11, MRPL17, MSN, MTCH2, MTHFD1, MVK, NAT10, NCAPH, NDUFAF3, NDUFS6, NEXN, NIBAN1, NLN, NME1, NOAZFP, NOP14, NOP58, NRDC, NSDHL, NUCKS1, NUCLEOLIN, NUDC, NUP50, NUP58,
PA2G4, PAQR4, PARP1, PBDC1, PCYT2, PDAP1, PDHA1, PDIA3, PGK1, PHKG2, POGK, POLE3, POLR2E, PRKDC, PRMT1, PSMC1, PSMC5, PSMD1, PSMD14, PSMD2, PSME3, PSMG4, PTPN1, PTPN11, PUM3,
RAB8A, RANBP1, RBM25, RBM27, RBM39, RBM8A, RCCD1, RFLNB, RMND5B, RNASEH2A, RP11-603J24.9, RPF2, RRP1, RRP7A, RUVBL1, SAE1, SART3, SCD, SCFD2, SERBP1, SERPINB9, SET, SF3B2, SF3B3, SFPQ,
SH3BP5, SLC25A11, SMC1A, SMC2, SNRNP25, SPDL1, SQLE, SRPRB, SRSF6, SRSF7, SSRP1, STAU1, STT3A, SUMO3, SUPT16H, SURF4, SUZ12, SYNCRIP, TARS1, TCF19, TCP1, THOP1, TIMM13, TIMM50, TMED8,
TMEM268, TOP1, TOP2A, TPGS2, TPI1, TPM3, TRAPPC4, TRIM14, TUBA4A, TUBB, TXNL4A, UBE2I, UBE2J2, UBXN11, UHRF1, VCP, VDAC1, WDR5, WDR77, YBX1, YLPM1, YWHAB, ZFY, ZMIZ2, ZNF740
